# BRD-K42918627_GSK-2126458_MDAMB231_24_h_3.33_um

Organism: Homo sapiens
Source: Harmonizome dataset LINCS L1000 CMAP Signatures of Differentially Expressed Genes for Small Molecules
Set type: small molecule perturbation
Association: gene-small molecule associations by differential expression of gene following small molecule perturbation
Measurement: gene expression by L1000 assay

Increased expression (97):
1060P11.3, ABCA1, ADH1B, AGR2, AHNAK2, AKR1C1, AKR1C2, ALDH1A1, ALDH3B1, ALOX5, APOD, BHLHE41, C14orf132, CD55, CDC25B, CDKN1C, CES1, CFD, CSGALNACT1, CTSL, CXCL8, CYP4B1, DDR1, DHRS2, DNAJB2,
ENTREP1, FAM107A, FOSL2, FOXO4, FTH1, GAB2, GOLGB1, GPNMB, GPRC5B, GPX3, GRN, GSN, HBB, HBP1, HEXA, IDS, IL1B, IL1R1, IRS2, JMJD1C, KCNJ16, KLHL21, KLHL24, LAMP1, LAMP2,
LCN2, LDLR, LDOC1, LXN, MAGED1, MEIS1, MLPH, MMP1, MT1X, MXI1, MYH11, MYRF, NAV2, PBXIP1, PDCD4, PDGFRL, PIK3IP1, PLCB1, POSTN, PRUNE2, RALGDS, RPS6KA2, SAT1, SCGB1A1, SFTPA2,
SLC7A11, SPARCL1, SQSTM1, SRPX, SULT1A1, SULT1C2, SYNM, TACC2, TBX2, TJP2, TMEM100, TNS1, TPM2, TPP1, TSC22D3, TSPAN8, TUBA1A, VAT1, VWF, XIST, ZBTB16, ZFP36

Decreased expression (82):
- AGTR1 (angiotensin II receptor type 1)
- ARHGDIA (Rho GDP dissociation inhibitor alpha)
- ASF1B (anti-silencing function 1B histone chaperone)
- BIRC5 (baculoviral IAP repeat containing 5)
- CCNA2 (cyclin A2)
- CD200 (CD200 molecule)
- CD24 (CD24 molecule)
- CDC25A (cell division cycle 25A)
- CDC42 (cell division cycle 42)
- CDC6 (cell division cycle 6)
- CDC7 (cell division cycle 7)
- CENPU (centromere protein U)
- CNN3 (calponin 3)
- COPS3 (COP9 signalosome subunit 3)
- CRIM1 (cysteine rich transmembrane BMP regulator 1)
- CTPS1 (CTP synthase 1)
- DHFR (dihydrofolate reductase)
- DTL (denticleless E3 ubiquitin protein ligase adapter)
- EZH2 (enhancer of zeste 2 polycomb repressive complex 2 subunit)
- FEN1 (flap structure-specific endonuclease 1)
- FOSL1 (FOS like 1, AP-1 transcription factor subunit)
- FRZB (frizzled related protein)
- FST (follistatin)
- GAL (galanin and GMAP prepropeptide)
- GINS1 (GINS complex subunit 1)
- GINS2 (GINS complex subunit 2)
- GRIA2 (glutamate ionotropic receptor AMPA type subunit 2)
- H2AX (H2A.X variant histone)
- H4C3 (H4 clustered histone 3)
- HELLS (helicase, lymphoid specific)
- HNRNPL (heterogeneous nuclear ribonucleoprotein L)
- IL17RB (interleukin 17 receptor B)
- KRT14 (keratin 14)
- KRT17 (keratin 17)
- LEF1 (lymphoid enhancer binding factor 1)
- LMNB1 (lamin B1)
- MARCKS (myristoylated alanine rich protein kinase C substrate)
- MCM10 (minichromosome maintenance 10 replication initiation factor)
- MCM2 (minichromosome maintenance complex component 2)
- MCM3 (minichromosome maintenance complex component 3)
- MCM4 (minichromosome maintenance complex component 4)
- MCM5 (minichromosome maintenance complex component 5)
- MCM6 (minichromosome maintenance complex component 6)
- MELK (maternal embryonic leucine zipper kinase)
- MMP9 (matrix metallopeptidase 9)
- MTHFD2 (methylenetetrahydrofolate dehydrogenase (NADP+ dependent) 2, methenyltetrahydrofolate cyclohydrolase)
- MYBL1 (MYB proto-oncogene like 1)
- MYCBP (MYC binding protein)
- NAT1 (N-acetyltransferase 1)
- NELL2 (neural EGFL like 2)
- NOLC1 (nucleolar and coiled-body phosphoprotein 1)
- NPM3 (nucleophosmin/nucleoplasmin 3)
- NPTX2 (neuronal pentraxin 2)
- NUP210 (nucleoporin 210)
- NUSAP1 (nucleolar and spindle associated protein 1)
- PCLAF (PCNA clamp associated factor)
- PCNA (proliferating cell nuclear antigen)
- PGAM1 (phosphoglycerate mutase 1)
- PHACTR2 (phosphatase and actin regulator 2)
- POLE2 (DNA polymerase epsilon 2, accessory subunit)
- PRPS1 (phosphoribosyl pyrophosphate synthetase 1)
- PXMP2 (peroxisomal membrane protein 2)
- RANBP1 (RAN binding protein 1)
- RCAN1 (regulator of calcineurin 1)
- RFC3 (replication factor C subunit 3)
- RFC4 (replication factor C subunit 4)
- RPL37A (ribosomal protein L37a)
- RPS4Y1 (ribosomal protein S4 Y-linked 1)
- RRM2 (ribonucleotide reductase regulatory subunit M2)
- SERPINE2 (serpin family E member 2)
- SPP1 (secreted phosphoprotein 1)
- SRM (spermidine synthase)
- SUV39H1 (SUV39H1 histone lysine methyltransferase)
- TK1 (thymidine kinase 1)
- TMEM97 (transmembrane protein 97)
- TMPO (thymopoietin)
- TUBG1 (tubulin gamma 1)
- UAP1 (UDP-N-acetylglucosamine pyrophosphorylase 1)
- UBR7 (ubiquitin protein ligase E3 component n-recognin 7)
- UNG (uracil DNA glycosylase)
- YWHAE (tyrosine 3-monooxygenase/tryptophan 5-monooxygenase activation protein epsilon)
- ZWINT (ZW10 interacting kinetochore protein)
